Organism: Homo sapiens
Source: Enrichr library LINCS L1000 Chem Pert
Set type: genes differentially expressed after treatment with a drug or compound
Resource: https://clue.io/

Up-regulated or higher (60):
BAP1, PRCP, C19orf53, ADH5, HOMER2, FAM13B, UBQLN2, PTGDR, SOX11, BIRC2, CBLL1, SPAG7, LDB1, ATP2B1, CCDC81, UTP25, ASAP2, SLC2A6, RRP1B, DPT, GHR, ACO2, SIRT3, ARID5B, EDDM3B,
FBXL6, AMDHD2, DDB2, FLJ42627, ATP5F1D, JPT2, BATF, GRN, RPAIN, CEP83, HEMK1, GADD45B, CCDC59, ARHGAP19, COL14A1, C11orf71, LOXL1, STIMATE, ATXN10, BTF3P11, PRDM5, SORBS3, CNPPD1, JUN, BTBD3,
APC2, GTF2H3, APOE, ERAL1, CTTN, ADAP1, DCK, ZC3H7B, GUF1, NKAPD1

Down-regulated or lower (25):
- C3 (complement C3)
- AHCYL2 (adenosylhomocysteinase like 2)
- ANKRD36BP2 (ankyrin repeat domain 36B pseudogene 2)
- APBB2 (amyloid beta precursor protein binding family B member 2)
- DOCK6 (dedicator of cytokinesis 6)
- P4HA2 (prolyl 4-hydroxylase subunit alpha 2)
- NRG1 (neuregulin 1)
- PPIB (peptidylprolyl isomerase B)
- RFC2 (replication factor C subunit 2)
- GABRR2 (gamma-aminobutyric acid type A receptor subunit rho2)
- ATP6V1D (ATPase H+ transporting V1 subunit D)
- ATP2B2 (ATPase plasma membrane Ca2+ transporting 2)
- TFDP1 (transcription factor Dp-1)
- CFLAR (CASP8 and FADD like apoptosis regulator)
- NR0B1 (nuclear receptor subfamily 0 group B member 1)
- IL27RA (interleukin 27 receptor subunit alpha)
- MAPK13 (mitogen-activated protein kinase 13)
- SLC19A4P (solute carrier family 19 member 4, pseudogene)
- CLDN18 (claudin 18)
- OXCT1 (3-oxoacid CoA-transferase 1)
- RACK1 (receptor for activated C kinase 1)
- NRSN2 (neurensin 2)
- CPNE3 (copine 3)
- CMPK1 (cytidine/uridine monophosphate kinase 1)
- KXD1 (KxDL motif containing 1)

Gene set: CPC005 MCF7 24H-pac 1-10.0
